Gene list: GSE102505 4 V 0 TUNICAMYCIN HUMAN
Species: Homo sapiens
Database: Enrichr library RummaGEO DrugPerturbations 2025
Study: GSE102505
Set type: genes differentially expressed after treatment with a drug or compound
Resource: https://rummageo.com/

Up-regulated or higher (1253):
DNAJB14, UBXN7, TOMM20, EIF2AK1, UHRF2, RANBP9, GBP5, EPS15, PDGFD, DDOST, HES7, RACK1, KIAA1191, MTX3, CREB5, SLC29A4, CCNL2, TCEA1, ATP6AP2, ABHD14B, WDR11, ARMC8, RPL35A, PHC3, SKIC3,
RPS20, AKT3, RPS18, PDE8A, CES3, DCTD, RPL4, SNX6, E2F7, RNF14, GPT2, IRF1, CHORDC1, TTC39B, XPO5, GPR75-ASB3, TYRO3, NUDCD1, CREBL2, ACOX1, SLC44A1, CRBN, MYOF, FST, ALDH1A3,
BET1, SNX5, IL18, SERP1, CMSS1, WAC, SLC25A6, PCNP, ATF6, SIN3A, GATAD1, BRWD1, RAB6A, SSPN, SLTM, ZCCHC24, TRAPPC9, STK32A, EZH1, SLC20A1, SCML2, CD44, RNF38, CCNB1IP1, SFT2D3,
MBOAT2, KPNA4, LURAP1L, PYURF, NFYB, CRAT, CHST1, ANXA4, PTPRF, RPSA2, DOCK6, COPS2, CRTAP, FOXL2NB, TFB2M, SOD2, TMX3, RPL19, IDH1, STX16, NID1, SESN2, RPL29, TMSB10, TFDP2,
UFL1, PTK2, DPH5, CLIC4, SUDS3, ZSWIM4, WASHC4, RUMY4, CFAP263, YIPF6, CCT4, HERPUD1, THSD4, ZBTB10, PLD4, ZNF451, RPS19, CSNK2A2, NOP53, CYRIA, REXO2, CCDC59, R3HDM2, CRYAB, NAV2,
STBD1, IRX3, FEZ2, GPC6, RPL38, FYCO1, UBE2E1, RHOQ, ST13, BRF2, CDKN1C, CDC42SE2, PDGFA, ACTN4, JADE1, NBAS, DUSP10, H6PD, DLGAP1, SNAPC3, RPL9, LOC102724023, KIF21A, KCNJ3, GOPC,
CFAP73, TIMP3, CREBRF, RPL23A, MARCHF4, TTBK2, ERC2, LRFN4, TMC6, AK3, ARFGAP3, PSAT1, WASF1, C8orf88, ANKRD28, RRN3, RNF41, UBE2W, PHKG1, LRRC49, DIAPH2, DYNC1LI2, EEA1, COPS8, RBFOX2,
ANKRD33B, FOXK1, PER1, CD99, RPL30, MRPS30, PIP4K2C, WASL, SCAI, TMEM200B, LXN, HOMER2, RPL18A, KYAT1, JMY, MORN3, PLEKHF1, CADPS, MGST1, THAP1, NNT, C2CD2L, SERINC3, CLK4, AP2A2,
GLMP, LARS1, SCAMP1, STIM1, DCLK1, URI1, TAOK3, CYFIP1, TSPAN17, YRDC, HAUS4, RABEPK, ERGIC2, PFDN2, SUPT3H, NECAB1, COBLL1, CDKN1B, SUMO1, APLP2, ZNF837, LSM12, NCALD, HEXA, PRKCI,
TMEM126A, LDB2, DOK6, RPLP0, SLC7A11, NR1D2, SLC4A7, CDKN2D, ABHD4, ATXN10, ASCC1, ZBTB6, EIF2S3, IBTK, QSOX2, ID2, BCL2L11, PAWR, EIF3H, HLA-DQA1, TFR2, TRAPPC11, SERPINE1, HRK, COLGALT2,
CFH, LZTS1, CAMK2D, RPS16, PARD6B, PSMB9, TTC21A, RPL22, BCHE, ECM2, MATN2, METTL5, WASF3, HOXD8, DUS4L, LARP1, ZFP36L1, WDR26, BLVRB, SLIT2, AKR1C1, SDC3, TWIST1, FGF18, RSRC2,
MKNK2, SAP18, PPP1R2, DYRK3, TBPL1, RBM27, NBPF10, EIF3E, RABGAP1, RPL32, SCN9A, TBC1D15, PPP3CA, HEATR6, POU2F1, PSIP1, MAN2A2, FTL, BBX, FBLIM1, LMOD1, HBP1, MTA1, SRPX, SHOX2,
RND3, PLA2G12A, AARS1, ADGRE2, AHCYL1, EMC2, PLAAT3, TPD52, ARHGAP22, EIF3L, IQCB1, ABCC3, PCK2, LTBP1, CMIP, SENP7, ECPAS, MSANTD3-TMEFF1, ENSA, CHMP5, SYBU, NGLY1, TTC14, WDFY1, ARHGAP5,
NIPBL, SLC38A2, PIM3, LETMD1, IRS1, TMBIM6, FBXO10, CCNH, GLG1, CCPG1, RPL17-C18orf32, ARHGEF2, ERP29, CCDC169, AZGP1, LDLRAD2, AKAP17A, RPS8, SNX13, BAIAP2, ARCN1, RAP1GAP2, TVP23B, OSTC, RHOT1,
RAB39B, UNC5B, MTHFD2, UBQLN1, FTH1, ITGA3, OGT, RBCK1, SV2B, TXNRD1, WDR41, ITM2B, VSIG2, FEM1B, PPP2R2B, FAM120A, DNAJC10, ESD, MEAF6, ZNF639, RNF44, ZNF146, STK24, RPL15, CD109,
SLC43A1, MED12, RBMS3, CRTC2, CAPN2, RBMY1J, ZNF419, NBEA, MTFR1, USP53, SGTB, HSPA9, PPP1R15A, EPRS1, ZFAND6, SLC39A11, ADAMTSL1, SDHAF4, RHOBTB3, NMD3, NBR1, UBE2D2, COG5, IFRD1, PMAIP1,
EEF1A1, KLHL24, UACA, DBT, PFDN4, AK6, EIF1B, TTC3, RAX2, TBC1D31, SH3BGRL, PTPRJ, FBXL16, KLF6, PMS2, RHOBTB2, PHGDH, TANC2, RBKS, SELENOF, MYADM, PSD2, BCAR3, SGSH, SEL1L3,
PIEZO1, HIP1, LAMP2, XPOT, NPAS3, TMTC1, CEP120, FYTTD1, NPM1, CYSTM1, KRT86, CTNNA1, GTF2E2, RWDD1, NR3C1, AZIN2, HDDC2, FBXL17, C9orf72, PFN2, CAB39L, FHL2, PEX11G, KLF5, AHNAK2,
SLC25A3, PGPEP1, SLITRK6, VASP, CCDC71L, FGFR1, MICOS10-NBL1, MAN2A1, DLG1, PCBP2, AP1AR, ABCA1, IL6ST, TNPO3, NR6A1, VAMP4, YES1, MTSS2, ITM2C, BMF, PANX2, MARS1, SRXN1, CSNK1A1, TPMT,
FOXH1, SCX, IPO5, DAZAP1, HADHB, LPGAT1, ASNS, NELFA, TPT1, GCC2, CYS1, TM2D3, KLHL28, YBX3, CX3CL1, CCDC90B, ISCU, JUND, OCLN, TCIM, NCKAP1, GOLGA7, UPP1, ARHGAP26, GNG5,
KDM5B, DNASE2, MYH9, RPL27, APOOL, NOAZFP, ECI1, GLDC, STC2, NECAP2, RPS3A, PXK, CMPK1, NTAQ1, MPC1, MGAT4B, ITGAV, CRYL1, RPL31, MARK3, SMYD3, SDCBP, S100A6, SYCP2, TENM2,
SLC66A3, LLGL1, ARSG, RUNX1T1, NFE2L1, GSE1, RAB3IP, FGFR1OP2, HSPA5, LTA4H, TIFA, CBL, LMAN1, RPL27A, SLC35D2, NCOA7, PAPOLA, B2M, MICOS10, SOCS4, BHLHE41, RAP1B, MMP1, RPS6, ABCB7,
SLC38A1, DAB2, TLN2, RICTOR, USP3, TRIB3, SNX22, RPL13A, RPS27, GADD45B, ABI3BP, JAG1, GART, PDE2A, EIF2S2, THBS3, ODR4, FBXO25, WIPF1, PABPC1, HDAC5, ERN1, GSTM3, IFNGR1, FOXJ2,
ITPR1, OCIAD2, RFX5, DLGAP3, CDC37L1, RPS25, MTMR3, MTAP, NDE1, CDRT4, NOL8, TCP11L2, DNAJA4, ZNF503, HLA-A, RAP1GDS1, PRPSAP2, WIPI1, MEMO1, INTS10, SERPINE2, SOX18, RUMY1, GORASP1, SATB1,
CTDSP2, RYK, EIF4B, OGA, ADAM9, KLF4, RPS12, DUSP8, METRNL, VEGFA, KDM5C, C21orf91, PIAS1, GPC1, IARS1, SH3RF2, SEC23A, KLF2, CEBPB, SNX2, CEP20, SLC41A2, ZCCHC7, COL5A2, PHF21A,
GAB2, ZNF558, SLK, KLHL5, PGGHG, PPP1R9A, HEG1, INPP4B, RAB3GAP1, SERINC1, PXYLP1, OSER1, KMT2C, CD55, MAPT, FGF13, PYGB, RIMS2, SMIM14, WARS1, GDF15, ANKS1B, UBL3, TSC22D3, ITGB1,
ABRAXAS1, ASS1, SSBP2, NCOR1, CTCFL, CASP9, PRKAA1, MELK, FKBP6, ETS2, PINK1, STK26, ZSWIM6, FCHSD2, DDR2, INHBE, STAG2, RAB3GAP2, ERBIN, ACAP2, HMGB2, CA5B, TOB2, KRT18, ARID3A,
OTOGL, GADD45A, JARID2, COMT, HSD17B4, SYNGAP1, RPL28, MRPL32, LINGO2, SMAGP, YPEL2, IGF2R, LMNB2, TP53RK, ATP2C1, NCOA3, KDM6B, RPS15A, GPCPD1, CCNG2, ZNF25, NUDT4, CD164, EIF2AK2, IFI16,
IER5L, EEF1E1, STX3, SNTB1, HEY1, MTHFD1L, UBALD2, GSDME, PRNP, ROCK1, ANXA7, PCNX1, DYNC2H1, ZC3H8, DCAF10, ZNF226, CARS1, MEF2C, TMTC2, RNF187, GOLGA8B, CDC42BPA, CTBS, IRF2BP2, BTG1,
NRCAM, TAF1D, LARP1B, JAK2, CDH11, GID4, ACAD11, AMZ2, DIP2A, KDM1B, ACTR8, CAMK2N1, CLMN, DTD1, LRRFIP1, DRC7, ZNF277, ID1, NDEL1, RCHY1, DRAM2, USO1, RFX3, GLI1, ZFAND1,
FAM8A1, PITPNM3, MYNN, RETREG2, TAX1BP1, LRATD1, DOK7, CMAS, EIF4G3, GPR135, POLR3D, RSL1D1, RPL37, PSD3, FBXO31, MLF1, RCAN1, PIGT, EIF2A, PLSCR1, WASF2, LRRC8D, TMEM87B, VAT1, FBXL20,
TMEM8B, PIGY, PSMG1, GPAT3, TMEM42, EEF1AKMT2, PLTP, GBE1, IRAK4, PPP4C, BDNF, FBXO36, PIGL, SPIRE1, SFTPA2, HES6, RPS2, TRIM25, CTSL, KDM7A, PEX16, CHD4, NOB1, MMP14, QKI,
SLC31A1, RPL11, ALDH6A1, SCRG1, MASP2, LAMP1, ADGRE5, TCF7, CD83, TMEM59, SCYL2, ZPR1, SF3B6, MEF2D, IL31RA, ANXA11, P4HA2, WDR36, MRNIP, ANXA5, KLF7, FUT8, CWC27, RAB33B, RPL36A,
LTF, BTN2A2, KPNA5, MKRN1, ATOSB, LAMC1, CCDC28A, ERICH2, MXD1, PRKCD, CAMLG, RNASEH2B, MED10, TMEM134, RNF43, XAB2, NUDT7, CXCL3, USP8, KLF9, POC1B, PARD3, GLYAT, GPBP1L1, TBX3,
CFAP418, ZNF354A, TMEM179B, COLEC11, ADAT2, LRBA, PDS5A, CCDC136, DMXL1, CLIP1, CSDE1, GFPT1, IMMP2L, GTPBP2, ZNF449, LRRC28, BTF3L4, ALCAM, RPL23, MTURN, LARP6, COL1A2, KLHDC10, ITFG1, INTS13,
MYL12B, ELMOD1, MAN1C1, QRSL1, SRGAP2C, RPUSD4, RNF145, YPEL5, ANO10, TSPO, LMO4, ARK2N, CHMP1B, DNAJC12, CTSB, CHST11, SLFN5, TJP1, TRIM45, PAPPA2, TNFRSF10B, ZBTB7A, UTP15, CFAP97, C12orf76,
OAF, DIP2C, RPS24, CHRNA9, RPS21, LAPTM4A, SIRT5, SHMT2, GOLGA2, KIF5B, MXI1, TNKS, IGFBP7, CSTA, ATF5, DORIP1, ZNF766, ARRDC3, RPP40, CLPX, IGF2BP2, DDX56, OPTN, RGS10, RPS23,
REEP5, RNASEH2A, RAB10, ADGRG1, WDR45, SKIL, RPS4X, PHF3, ERFE, MMD, ZFAND3, NIBAN1, RPSA, VPS26A, CDYL, MYC, RPL14, FKBP9, PRTG, FRA10AC1, PPIL6, CDC42EP3, BRD4, ARL6IP5, PPTC7,
GHITM, PPP1R12A, LRPPRC, PTX3, CLCN3, MIB1, UBR5, MYO1E, DCTN2, ZEB1, PIK3CA, WBP2, ARFGEF1, CEP57L1, PPP2CB, FNDC3A, ATP9A, RSL24D1, SPG11, SNRPN, PRKAB2, RPS29, ULK1, POLR1D, NEK2,
AKNA, DENND4C, CAV2, DLGAP4, NAMPT, GSR, REPS1, ASB1, GRB10, BEST1, CALCOCO2, RGPD4, GNAS, PRRT2, COPA, VDAC2, KRT81, COPZ1, SLC2A4RG, EPHB2, MAP1LC3B, MOCOS, SUCLG2, SEC14L3, C6orf62,
CTBP2, GLIS2, MRPL13, RPL21, SLC41A3, MAP3K2, NRP2, IER5, UBFD1, EIF3M, CCDC80, CAB39, MTCL2, DDIT3, SNW1, CDV3, VIM, AKTIP, XBP1, LRP10, DGKD, MSL1, GOLGA3, CNIH1, CDH2,
B4GALT5, RPL37A, BCAS4, BAIAP2L1, SESN3, DIP2B, NEDD4, ZNF32, C3orf80, PDE1C, DDIT4, EEIG1, FGL2, YIPF4, SMG7, HLA-E, IPO7, CCZ1B, PNRC1, SMIM26, SSX2IP, IL11, TRIM6-TRIM34, SCARB2, L3MBTL3,
APIP, SERPINA5, CCDC25, GLB1, IL20RB, PAIP1, TFAP2A, FN1, RAD9B, NOC2L, NR2F2, COL6A3, SLC4A5, CLIP4, NT5C3A, TMCC3, PLSCR3, SLC16A4, AFF2, IRS2, GRID1, PLAT, TOMM34, NSMAF, CNPPD1,
APP, UBE2H, SH3KBP1, RPL7, CRTC3, GTF3C3, FBXO38, CKAP2L, RB1CC1, RSF1, AZIN1, BBIP1, GAN, SQSTM1, TENM3, C15orf61, TKT, EIF3F, UBC, COL6A1, POLD4, UTP6, TSC2, YAP1, WDR48,
ZC3H6, MRC2, TMEM50A, PPIC, PRELID3B, LGMN, NEK9, ABCC1, BCAT2, RTN3, ZCRB1, CCDC112, TMEM232, ETS1, CXCL2, YBX1, ALPK1, RMND5A, NFKBIA, ACTR3, RPS13, CENPA, MYL12A, MRPL42, MED13L,
SPG21, LMNTD2, CNBP, PTPDC1, TMEM39A, LGALS3, NAGA, SDC4, RNF138, PTPRH, NAP1L1, RPLP1, GNA13, TUBE1, TMX4, TMEM230, ZMIZ1, TNRC6C, COX7A2L, NDFIP1, SOX12, GPD1L, GYG1, ZMYM2, ADA,
ELP2, MNT, ZNF443, OSBPL1A, ACVR1B, KLF10, EAF1, GARS1, AHNAK, ZBTB20, RAB11A, ALS2CL, NMNAT2, CCNI, COMMD6, SYT1, BEX3, GRSF1, RNF114, MITD1, EDIL3, SARS1, NSD3, PAPOLG, ATAD1,
RTRAF, PIP4P2, UAP1, BICRAL, PRKAR1A, BTN3A3, IDS, CEP57, SEL1L, CEBPG, TGIF1, CNOT6L, VASN, APOL6, ZBTB41, SERPINH1, CACNA2D1, KCMF1, RPL12, JDP2, JAK1, CTSD, QSOX1, LRRC75A, NQO1,
NRBP2, MAFG, EIF4A2, GNB5, COPB2, GRPEL2, ANXA1, SPAG9, PEX5, CLSTN1, TNFSF18, SLC25A37, BCAS3, PDCD2, SLC7A5, MTHFD2L, PRDX5, COL6A2, MIMS2, PMM1, ANKRA2, RALGPS2, NBDY, IGBP1, MIDN,
FAM114A1, UFM1, VPS13C, RCN1, TIPRL, FBRSL1, PCDH1, EIF1, KAZALD1, EPB41L1, PDCD4, OSCAR, LATS2, TENT2, SH3D19, TAS2R30, ZBTB11, LONP1, GTF2IRD1, RFK, GOLT1A, FAM171B, DNASE1, CLINT1, DECR1,
AUH, GPBP1, KIZ

Down-regulated or lower (1005):
NF2, HNRNPAB, MCM5, SCUBE3, RNF138, DSN1, SMG5, PNKP, ZFX, UQCRFS1, HEATR3, ARHGAP29, SOX9, PAG1, H2AC4, CINP, USP11, TXLNA, NUDT1, STOML2, CHST7, CCDC47, AIRIM, TP53RK, SRRM5,
NEDD9, FUS, CDCA7L, NREP, DNAJC5, NSDHL, H2BC4, SPC24, NDUFAF8, PSMD12, RAI1, MOB4, VPS37B, FBXO9, MARCKS, CCDC137, KRTCAP3, TAMM41, FOXO3, SURF6, PPID, SRBD1, GTSE1, SLF1, IL23A,
H3C7, PCDH7, DBNL, PHKG2, ZCCHC14, MGLL, FLRT3, DCTPP1, STOML1, UBASH3B, NCAPH2, CCT7, UQCRQ, HOXA5, ATP6V0B, FRMD8, MCM7, PIGM, SRSF5, PAGR1, DUT, CLPTM1L, NOL6, DDX3X, GEMIN4,
C11orf58, ATAD2, WWP2, DDX28, MRTO4, STON1-GTF2A1L, NUP50, SYNJ2BP, ATP5MF, SSR2, AP5B1, BRIP1, GINS4, BARD1, RRP36, NLRP2B, KCNJ10, PIK3R3, GPRC5B, LPIN1, BRCA1, VAPB, RHOB, COPRS, SCD,
PDF, SMIM7, ULBP3, ZNF33B, ZNF827, MDC1, POLR2J3, VOPP1, ANKRD1, PCDHA4, SALL3, CNOT9, CHD6, EED, PDIA6, NKAIN3, PAQR4, GINS1, NUCKS1, DTYMK, MRPL15, NUBP2, MAT2A, ETV5, POU3F4,
PIK3C2A, EFNB2, GSTP1, KIFBP, FAM111B, CCDC158, TRMT112, EMC3, ZDHHC5, MYO18A, CALR, SLC6A6, RBBP4, WBP1L, LUC7L3, RUNX1, ZWILCH, GLTP, HSPH1, HOXC9, RPUSD3, SLC33A1, POLR2H, PLK2, SRSF2,
BCAP31, TTI2, DUSP6, CDC25A, GRWD1, SEPTIN10, HSP90B1, POLR1A, NDNF, DIDO1, TPM3, GVQW3, ZC3H4, FOXRED1, EID1, TACC3, MAX, RTKN2, JAGN1, HDAC8, BRCC3, JPT2, CHAF1A, E2F1, ALKBH8,
RNASEL, ZBTB1, FBXL18, MCM10, SLC12A2, BZW2, BRCA2, GPR161, HFE, TMEM70, MLLT3, RRM1, TMEM170B, TAF11, XRCC2, MYB, RFC2, CHMP1A, TCF19, FOXO1, SVIP, SGK1, LYPD1, GAPDH, ZNF655,
POLA2, MAEA, ASPM, SOAT2, UBE2O, SRSF3, TIMELESS, HMGN3, IRF2BPL, PSMB5, ZNF33A, SNRPG, PRDX4, EIF2B5, MICAL3, CEP250, ZNF207, ZNF234, UGCG, TMEM51, ISG20L2, PRAG1, MTFP1, GLI3, RBX1,
FAM32A, MGA, ALG11, DNMT1, TFRC, SPDL1, WDR76, MIS12, KIF3B, UTP23, GASK1B, PPME1, POLA1, RIPOR2, TMEM45A, ZNF37A, PHRF1, TSC22D1, PBK, DGKG, PTPN1, UQCR10, MRPL14, LRRC17, UGT1A7,
IGFLR1, UBL4A, COX16, MRPL20, BZW1, USP1, GGCX, RBM23, MAGED1, PLEKHS1, SLC16A3, SLC2A6, ENOSF1, INSYN2B, UBE2G2, THAP7, PGK1, LOXL4, TRIB2, OGFOD1, TCHP, AHSA1, GPX2, MALT1, COPS9,
DDX52, MTF2, CHRNA5, ELOVL6, TOM1L2, PCYOX1, HOXA3, SHROOM3, CHTOP, ANGPT1, COMMD9, ZNF326, LUC7L, CENPN, ATP5MC1, KCTD4, TBCA, SPRY2, KHSRP, PCDH10, ZNF804A, HSPE1, FAM111A, DAG1, PDPR,
TEDC1, ATP5F1E, GPER1, PRC1, NDUFB9, RNF168, GINS2, CENPU, THAP11, CEP41, TOPBP1, CAVIN1, FRMD4A, BICD1, AGPAT5, POU3F2, PET100, SUB1, EIF4EBP2, CYP2B6, MEIS2, PPIA, HNRNPR, NAP1L4, DCTN5,
TET1, BRI3BP, PCYT1A, CXCL16, KLHL23, NAA38, PPP2CA, HNRNPM, SENP2, CEP192, SPRYD4, FANCG, CDK6, WWTR1, MSRB1, PMEPA1, COX6B1, CBX5, MATCAP1, PPP2R1B, CROT, MLEC, UBE2V2, MVK, EXTL3,
NR2F1, EIF4E2, TRPS1, SPPL2A, SKIDA1, PGBD1, DNAJB2, CHAMP1, SHCBP1, URM1, SMC1A, NAT14, AP5S1, PGAM4, ALMS1, SMAD3, MTCH1, TPI1, SRSF6, DTL, UTP11, NIBAN2, CIRBP, CHML, TCF7L2,
CAVIN2, PFAS, FUNDC1, HSPA8, MPG, HMGB1, SNX11, RPA3, TSPYL1, RBM12, PTPRN, PTDSS1, RHOJ, IGFBP3, PHTF1, CILK1, CCNYL1, CRYBG1, RPL7L1, AGGF1, FDFT1, COPS3, NEFL, SRSF10, LNPK,
DHFR, BCLAF1, CDC45, KNOP1, SYNCRIP, HSP90AA1, SMAD5, LYRM2, TIMM8B, CYCS, RANGAP1, UMPS, PALM2AKAP2, UXT, SLCO5A1, MPHOSPH6, STIP1, EIF4G1, PSMD1, KDM4B, ZNF780B, BTBD7, SCG2, SNX8, TMEM109,
SC5D, FZD9, SLC35E3, BNIP3, RAD51, TSR2, MLLT11, HIF1AN, LMBR1, RNASE7, EIF3B, SUPT6H, HOXB3, ACP6, UBE2S, HILPDA, ARL4C, RABIF, FUBP1, ZBED11, DHX9, CA12, MFAP3L, DGCR8, VIL1,
NR1H4, KLHL42, IFT70A, NRIP1, ANLN, SPRY1, ACSM6, MESD, MRPS25, SPOCK2, RAN, MTERF1, TGFA, POMK, SMIM12, HMGA2, ERVK3-1, PPIF, PRMT2, DDX5, SLC25A10, POLE4, RRBP1, NES, LIMCH1,
ITPK1, ZDHHC21, CNNM3, AMIGO2, PRIM1, CCDC117, COMMD4, C14orf119, EFHD2, CFAP44, GMNN, PRPF3, TSLIG3A, CADM1, CYP20A1, TMEM127, TSHR, KIF4A, CCND3, DNAH11, PYDC1, PURB, MRPL57, TMEM107, SLC2A1,
RPS26, CLDN20, VLDLR, SOX5, PDXP, MMP16, EBNA1BP2, BLM, CHAC2, ICMT, STARD13, SHROOM2, NDUFB2, IPO9, FASTKD5, MON1B, GFAP, ARHGAP18, PPARGC1A, LRRC58, PDGFRA, HOXA10, EGLN3, COX7B, OPA3,
KANSL1, MOGAT1, TNRC6A, LDLR, FAHD1, EWSR1, RNF8, MAPRE2, ZWINT, ARHGAP21, RBM8A, SELENOT, POLE3, GEN1, TMPO, TAF9B, MRPL11, SAFB, TK1, ANO7, GATC, POLR2F, BNC2, TM9SF1, EEF1AKMT1,
ZNF620, CUL1, FILIP1L, RNF24, POLR1G, NASP, ORMDL2, WDR73, HELLS, SWAP70, BIRC5, TUBA1A, FZD8, NRN1, VIT, SNRPE, TMEM14B, SNRPD2, BAG5, NSD1, PSMG4, UTP20, ANKRD16, MSH6, LRRC8B,
PHAX, SUMO2, PLA2G3, DIPK2B, EI24, PAFAH1B2, ACIN1, DIO2, MEGF9, CENPB, PFKFB4, MYORG, EZR, ENC1, EPM2AIP1, GGA2, MRPL33, TRIM2, FERRY3, UHMK1, SH3BP5, DTX4, TARDBP, SVIL, SYS1,
TIMM10, PHF19, XXYLT1, THRAP3, DHCR24, EDN1, LDLRAD4, STC1, COX7A2, CCNJL, GINS3, FOSL2, COX20, ALDH1B1, MED22, MAPK1IP1L, PTGS1, PLPP6, SMARCA4, SLC1A3, CENPF, TIMM23, ITGB3BP, EXOSC2, MAML2,
C5orf46, FICD, ZNF589, SMAD6, PRPF4, ZNF316, ATP5MG, SFMBT1, CLSPN, CGNL1, EFTUD2, ZBTB40, CELF2, ZNF430, TCP1, HMGCR, PPP4R1, HRAS, COL8A1, RNASEH1, PKM, HNRNPA0, EID2, DDX23, SSR1,
ALKBH4, SLC5A3, TIMM13, NPLOC4, CDC5L, TMEM258, ZFP82, MCC, TEDC2, CIMIP2A, CHLSN, AKAP12, TRMT6, INSIG1, PTGES3, PHLDB2, PSMA4, ACTR5, HIVEP3, FAABTP, C19orf47, RECQL5, RNASEH2A, FAM162A, LRRC59,
SFXN5, PUS7L, TDG, NACC2, DSTN, PSMC4, CCT3, MACO1, ATP6V0A1, CHST2, MFAP3, OR2T11, SLC25A13, CLPB, GEMIN6, AREL1, HNRNPU, COL11A1, SPACA6, JMJD4, PHF20L1, TMA7, CDC6, RBMX, U2AF2,
MFSD2A, SLFN11, PCDHGA5, CLTC, AKT2, ZSCAN5A, HNRNPCL4, HNRNPC, NPB, LLPH, CYBC1, ANP32E, NLGN4X, APLN, SCAMP2, SNRNP25, NME1, RRAGA, ALG10B, TFAM, FHDC1, RARS1, DDX19A, TXNDC15, CYB5B,
JRK, NT5DC2, MCHR2, RBM12B, EML5, CALM1, CEP78, FSAF1, PITRM1, PBDC1, ACSL3, CCND1, CCNE1, NCAPG, SLC6A8, THBS1, SNRPD3, SOX4, CENPM, TACO1, SIVA1, YTHDF2, RBM14-RBM4, VANGL1, ADD1,
SH3BP4, MDM2, HMGCS1, EPHA10, GAS7, GNG2, TUBB3, TRMO, SLC35B4, DNAJC9, ADI1, DDI2, NRM, FMNL2, SELENOK, HNRNPA2B1, PXMP2, RPUSD1, DYNLL2, CEP55, FAM219A, CREB3L4, S100B, ENO1, PGRMC2,
LSM3, THOP1, PHF11, VPS53, CHURC1-FNTB, AMOT, SQLE, TRAPPC2L, DENND2A, RAB33B, SFPQ, KCNMA1, CEP15, TIMM8A, CEMIP2, ARSJ, SACS, PRSS35, CCDC18, VCP, RECQL4, TRAM2, CUEDC1, ACLY, CHD8,
MXD3, FIGNL1, CSRP2, MRPS34, IKBIP, BBOX1, ATOH8, TOR1AIP2, AURKA, PSPC1, NDUFB1, PCDHGA6, CBX2, VDAC3, LYRM7, UBE2L3, BAZ1B, POMP, TCTN3, FBXO32, CXADR, LMNB1, PSMD2, MCM3, METTL21A,
TACC1, LIAT1, ADRM1, MORF4L1, XRCC6, ATP6V0C, SH3TC2, RGS9BP, CHCHD7, MIMS1, SCAMP4, SAFB2, PHF23, CCNB1, THOC1, LEF1, HMGN2, SLC14A1, PI4K2A, SLC25A23, C21orf58, ITGA4, POLD2, ZNF511, EXOSC4,
MACF1, NCAPH, FOXRED2, STARD7, UBAP1, PSMC1, TJP2, CASP2, CANT1, MSH2, ADAM19, RRP1B, TRPM3, FAM217B, SLC26A2, IL7R, POLR1B, ZC3HAV1, CEP135, NUP98, NUDC, POLR3B, USP37, ABCF1, FAM43A,
PITHD1, FAM20C, PDIA3, MTRFR, DENND5B, ARHGAP11A, NCOA5, MCM6, AOPEP, SCHIP1, VSNL1, SSU72, DNAJC7, TOP3A, ADAM12, CBX3, ZMIZ2, FNIP2, EIF1AX, RFC3, PHLDA1, SRSF1, SERTAD4, TGFBRAP1, ATAD5,
ENY2, ATP5MC3, SLC18A2, SLC25A11, DDX39A, MED31, TRA2A, WBP11, IDI1, RAB8A, SYDE1, DPF1, SZRD1, ITGB8, PCLAF, RAB35, CABLES2, DBI, PSMC2, NUAK1, CSE1L, NAT10, PEG10, CENPW, MCM4,
ITGB5, NUP62, ZBED1, C19orf53, RANBP1, LMCD1, SLC66A2, TMEM102, SFRP1, YY2, HNRNPD, CFAP184, DDX24, PKNOX1, B9D2, SOBP, DDX17, PSRC1, PSMA7, CENPI, FKBP14, MYO10, PSMC6, POLR3K, ING3,
EMP1, EXOSC9, SRPRB, PLPP3, DIAPH3, COMMD5, ALKBH5, ZNF76, HACD3, SPC25, MMAB, MTCL1, STMN1, ADAM32, AK4, ARF3, IFT56, GFRA1, SAP30BP, DPYSL3, QDPR, FEN1, PDRG1, TCAF2, METTL1,
DNAJA1, OAZ2, ARID5B, PRDX1, SRRT, SUZ12, CHTF8, MVD, LBR, POLR2D, PXDN, CSTF3, E2F2, POTEF, ZNF644, FADD, ACYP1, CHTF18, FGFBP3, CPSF6, DAZAP2, RRM2, WWC2, TXNDC17, PGP,
DCPS, SKA2, PTPN14, POLR2L, NECTIN3
